# Almonertinib (mesylate)_CHP-212

Organism: Homo sapiens
Source: Harmonizome dataset Tahoe Therapeutics Tahoe 100M Perturbation Atlas
Set type: drug perturbation
Association: gene-drug perturbation associations by differential expression of gene following drug perturbation
Measurement: gene expression by RNA-seq

Almonertinib (mesylate) perturbation in CHP-212 cell line (Tahoe Therapeutics)

Increased expression (100):
IGF2, RPL23, FAM13A, NDRG1, FNDC3B, ZMIZ1, MSI2, WDR45B, SEPTIN9, VIM, SPTBN1, GULP1, COL3A1, PFKFB4, ATP2B4, PTMA, REV3L, P4HB, NCOR2, WAC, RPS3, RPS12, RPL26, RPL34, TNKS,
HNRNPA1, VEGFA, GNPDA1, HSP90AB1, RPS6KC1, COL1A1, EEF2, SSBP3, ANTXR1, COL18A1, ATXN1, DDIT4, IGF2BP3, HELZ, SLC6A6, GAPDH, EEF1A1, NME2, ZCCHC7, PPP1R15B, CEMIP, EEF1G, RPL36, MACF1, RPL37A,
RPL3, MTSS2, RPL35A, ARHGEF12, SEC31A, ENO1, SETD5, TBX2, MEF2A, CDH10, TENT5A, TPM3, KDM3A, RBPJ, IGF2BP2, COPA, IGFBP3, RPS29, TNRC6B, CD36, RPTOR, MBNL2, RARA, COL6A1, RAD23B,
IGFBP4, CALU, CD46, LDHA, SMAD3, USP3, RPS13, RPS27, CCNY, B2M, LAMA5, RACK1, EHMT1, UBE2O, NUFIP2, HNRNPU, KCNMA1, PRRC2C, SBF2, SSBP2, NUP58, LMNA, NBAS, RPS6KA3, P4HA1

Decreased expression (100):
VCL, SYT1, TPST1, FMN1, LGR5, PTPRD, TAS2R14, CD55, TRIO, ZNF804A, BPTF, STAT1, FNDC3A, ZSWIM6, BAZ2B, GPATCH8, H3-3B, PARP14, PLEKHA5, IRF2BP2, CLTC, ARID5B, HSP90B1, PLAT, PCNX4,
UNC5C, TPM1, RC3H1, ZMYM2, NALF1, ZC3H11A, ASPM, NPAS2, BICD1, BCAS3, LSAMP, LIMS1, HAND2, TLE4, EIF2AK2, CCDC47, NFE2L2, DNAH14, ARHGAP5, GLCCI1, CALM2, SLC38A2, FERMT2, SLIT2, ITPRID2,
PHF3, FBXO11, SNX14, EIF4A2, PRR11, FOXO3, ACBD6, DCAF10, IL6ST, DGKH, IFIT3, HMGA2, DNAJC3, PDIA3, TCF12, HNRNPC, FAM107B, CEP350, BOD1L1, ARIH1, INTS6, CTNNB1, PELI1, RYBP, RPL38,
PPP4R3B, ABCA5, RBBP6, HAS2, HDAC8, PNRC1, JARID2, STK38L, SENP6, GOSR1, PUM2, PPP1R10, ATP2B1, NEK7, ADAMTS1, NEK1, JMJD1C, NIPBL, RABGAP1L, NR4A3, THSD4, PTPRK, RIGI, ASPH, ARPP19
